Set: CPC006 SKMEL28 6H-BRD-K56343971-10.0
Species: Homo sapiens
Database: Enrichr library LINCS L1000 Chem Pert
Set type: genes differentially expressed after treatment with a drug or compound
Resource: https://clue.io/

Up-regulated or higher (92):
- ABI2 (abl interactor 2)
- ADSL (adenylosuccinate lyase)
- AIF1 (allograft inflammatory factor 1)
- ANK1 (ankyrin 1)
- APMAP (adipocyte plasma membrane associated protein)
- ARHGEF18 (Rho/Rac guanine nucleotide exchange factor 18)
- ASRGL1 (asparaginase and isoaspartyl peptidase 1)
- ASTE1 (asteroid structure-specific endonuclease 1)
- ATP2C1 (ATPase secretory pathway Ca2+ transporting 1)
- BTF3P11 (basic transcription factor 3 pseudogene 11)
- C2CD5 (C2 calcium dependent domain containing 5)
- CAB39 (calcium binding protein 39)
- CALU (calumenin)
- CBFA2T2 (CBFA2/RUNX1 partner transcriptional co-repressor 2)
- CBLL1 (Cbl proto-oncogene like 1)
- CD40 (CD40 molecule)
- CDC14B (cell division cycle 14B)
- CDKN1B (cyclin dependent kinase inhibitor 1B)
- CHUK (component of inhibitor of nuclear factor kappa B kinase complex)
- CINP (cyclin dependent kinase 2 interacting protein)
- CLCNKB (chloride voltage-gated channel Kb)
- CMAS (cytidine monophosphate N-acetylneuraminic acid synthetase)
- CNOT6 (CCR4-NOT transcription complex subunit 6)
- COL1A1 (collagen type I alpha 1 chain)
- COPS7B (COP9 signalosome subunit 7B)
- COPS8 (COP9 signalosome subunit 8)
- COX7C (cytochrome c oxidase subunit 7C)
- CPA2 (carboxypeptidase A2)
- CREBBP (CREB binding lysine acetyltransferase)
- CUL9 (cullin 9)
- CYP4A11 (cytochrome P450 family 4 subfamily A member 11)
- DNAH9 (dynein axonemal heavy chain 9)
- DPY19L4 (dpy-19 like 4)
- EDN1 (endothelin 1)
- ENPP1 (ectonucleotide pyrophosphatase/phosphodiesterase 1)
- ERG28 (ergosterol biosynthesis 28 homolog)
- FBXO9 (F-box protein 9)
- FERMT2 (FERM domain containing kindlin 2)
- FOXG1 (forkhead box G1)
- GABBR2 (gamma-aminobutyric acid type B receptor subunit 2)
- GFAP (glial fibrillary acidic protein)
- GINS3 (GINS complex subunit 3)
- HLA-DRA (major histocompatibility complex, class II, DR alpha)
- HNRNPUL2 (heterogeneous nuclear ribonucleoprotein U like 2)
- HTR5A (5-hydroxytryptamine receptor 5A)
- HUNK (hormonally up-regulated Neu-associated kinase)
- HUS1 (HUS1 checkpoint clamp component)
- IL17RC (interleukin 17 receptor C)
- IL6ST (interleukin 6 cytokine family signal transducer)
- INHBE (inhibin subunit beta E)
- ITSN2 (intersectin 2)
- JUN (Jun proto-oncogene, AP-1 transcription factor subunit)
- KAT8 (lysine acetyltransferase 8)
- KAZALD1 (Kazal type serine peptidase inhibitor domain 1)
- KCNJ5 (potassium inwardly rectifying channel subfamily J member 5)
- KLHL22 (kelch like family member 22)
- KLHL26 (kelch like family member 26)
- LIMCH1 (LIM and calponin homology domains 1)
- MAP2K3 (mitogen-activated protein kinase kinase 3)
- MSX1 (msh homeobox 1)
- MVB12B (multivesicular body subunit 12B)
- NMT1 (N-myristoyltransferase 1)
- NOX4 (NADPH oxidase 4)
- NOX5 (NADPH oxidase 5)
- NR3C1 (nuclear receptor subfamily 3 group C member 1)
- NRG1 (neuregulin 1)
- NRSN2 (neurensin 2)
- NRTN (neurturin)
- OTUB1 (OTU deubiquitinase, ubiquitin aldehyde binding 1)
- P2RY14 (purinergic receptor P2Y14)
- PPFIBP1 (PPFIB scaffold protein 1)
- PPID (peptidylprolyl isomerase D)
- PPP1R14B (protein phosphatase 1 regulatory inhibitor subunit 14B)
- PPP1R7 (protein phosphatase 1 regulatory subunit 7)
- PREPL (prolyl endopeptidase like)
- PRKCI (protein kinase C iota)
- PRPF4 (pre-mRNA splicing tri-snRNP complex factor PRPF4)
- PTPN13 (protein tyrosine phosphatase non-receptor type 13)
- PTPRJ (protein tyrosine phosphatase receptor type J)
- PURA (purine rich element binding protein A)
- RABIF (RAB interacting factor)
- RBM15B (RNA binding motif protein 15B)
- RBPMS (RNA binding protein, mRNA processing factor)
- SPAG7 (sperm associated antigen 7)
- SYK (spleen associated tyrosine kinase)
- TANK (TRAF family member associated NFKB activator)
- TMEM230 (transmembrane protein 230)
- TRIM13 (tripartite motif containing 13)
- WASHC3 (WASH complex subunit 3)
- XK (X-linked Kx blood group antigen, Kell and VPS13A binding protein)
- ZNF821 (zinc finger protein 821)
- ZNF83 (zinc finger protein 83)

Down-regulated or lower (56):
- CFAP68 (cilia and flagella associated protein 68)
- LHX1 (LIM homeobox 1)
- CLDN18 (claudin 18)
- DOCK5 (dedicator of cytokinesis 5)
- BAMBI (BMP and activin membrane bound inhibitor)
- CDC40 (cell division cycle 40)
- CORO1A (coronin 1A)
- CEP131 (centrosomal protein 131)
- CCNB1 (cyclin B1)
- SH3BP5 (SH3 domain binding protein 5)
- IL13RA1 (interleukin 13 receptor subunit alpha 1)
- CHD7 (chromodomain helicase DNA binding protein 7)
- PTK2B (protein tyrosine kinase 2 beta)
- ITGA6 (integrin subunit alpha 6)
- IGHM (immunoglobulin heavy constant mu)
- AOAH (acyloxyacyl hydrolase)
- BCLAF1 (BCL2 associated transcription factor 1)
- BHLHE40 (basic helix-loop-helix family member e40)
- CARMIL1 (capping protein regulator and myosin 1 linker 1)
- AMACR (alpha-methylacyl-CoA racemase)
- ADGRB3 (adhesion G protein-coupled receptor B3)
- ARMC9 (armadillo repeat containing 9)
- GDPD5 (glycerophosphodiester phosphodiesterase domain containing 5)
- HCN2 (hyperpolarization activated cyclic nucleotide gated potassium and sodium channel 2)
- NPR2 (natriuretic peptide receptor 2)
- TUBB6 (tubulin beta 6 class V)
- BAZ2A (bromodomain adjacent to zinc finger domain 2A)
- PGM1 (phosphoglucomutase 1)
- JPT2 (Jupiter microtubule associated homolog 2)
- ASGR2 (asialoglycoprotein receptor 2)
- CA4 (carbonic anhydrase 4)
- DICER1 (dicer 1, ribonuclease III)
- GNA11 (G protein subunit alpha 11)
- AKR1B1 (aldo-keto reductase family 1 member B)
- LYRM1 (LYR motif containing 1)
- ATP8B2 (ATPase phospholipid transporting 8B2)
- APBB2 (amyloid beta precursor protein binding family B member 2)
- AJAP1 (adherens junctions associated protein 1)
- IL16 (interleukin 16)
- PPP2R3C (protein phosphatase 2 regulatory subunit B''gamma)
- CCL17 (C-C motif chemokine ligand 17)
- HDAC6 (histone deacetylase 6)
- ESRRA (estrogen related receptor alpha)
- RAB11FIP2 (RAB11 family interacting protein 2)
- PWP1 (PWP1 homolog, endonuclein)
- ATP2B1 (ATPase plasma membrane Ca2+ transporting 1)
- APOE (apolipoprotein E)
- BCAT1 (branched chain amino acid transaminase 1)
- TRAM2 (translocation associated membrane protein 2)
- DDR2 (discoidin domain receptor tyrosine kinase 2)
- BABAM2 (BRISC and BRCA1 A complex member 2)
- EIF4E2 (eukaryotic translation initiation factor 4E family member 2)
- GATA3 (GATA binding protein 3)
- SMNDC1 (survival motor neuron domain containing 1)
- HSD17B12 (hydroxysteroid 17-beta dehydrogenase 12)
- MYCBP2 (MYC binding protein 2)
